Set: GSE111247 2 V 1 TEMOZOLOMIDE HUMAN
Species: Homo sapiens
Database: Enrichr library RummaGEO DrugPerturbations 2025
Study: GSE111247
Set type: genes differentially expressed after treatment with a drug or compound
Resource: https://rummageo.com/

Up-regulated or higher (1253):
AADAC, AARS1, ABCA1, ABCA6, ABCB9, ABHD4, ABL2, ABLIM2, ABTB1, ACD, ACHE, ACRBP, ACSL5, ADAMTS16, ADAP1, ADAR, ADCY6, ADGRG1, ADM2, ADPRHL1, ADPRS, AFF2, AGRN, AGTRAP, AGXT,
AHNAK2, AIM2, AK5, AKNA, AKT1S1, ALG12, AMDHD2, AMIGO2, AMPD3, AMT, AMTN, AMZ1, ANGPTL1, ANGPTL4, ANKRD1, ANO9, AOX1, AP5Z1, APBA3, APCDD1L, APOBEC3F, APOBEC3G, APOL1, APOL2, APOL3,
APOL6, ARAP1, ARAP2, ARC, ARHGAP24, ARHGAP25, ARHGAP9, ARHGEF2, ARHGEF7, ARID5A, ARL4C, ARRDC2, ASPHD2, ATF3, ATF4, ATG13, ATL1, ATOSB, ATOX1, ATP1A2, ATP2A3, ATP4A, ATP6AP1, ATP6V0A1, ATP6V0B,
ATP6V0D2, ATP8B2, ATXN2L, ATXN7L1, ATXN7L2, AVPI1, AXL, AZIN2, B2M, B3GALT5, BAIAP2L1, BANK1, BATF2, BBC3, BCAR3, BCL2L13, BCL2L2-PABPN1, BCL6, BCR, BDKRB1, BDKRB2, BEST1, BEST4, BET1L, BEX2,
BEX4, BGN, BHLHA15, BHLHE40, BIN1, BIRC3, BIVM-ERCC5, BMF, BMP2, BOC, BPGM, BRF2, BRIP1, BRPF3, BRSK1, BSCL2, BSDC1, BST2, BTBD19, BTC, BTG1, BTN2A1, BTN2A2, BTN3A1, BTN3A2,
BTN3A3, BUB1B-PAK6, C11orf68, C1D, C1R, C1S, C20orf141, C3, C3AR1, C4B_2, C5AR1, C5AR2, C7orf57, C8orf44-SGK3, CABLES1, CABP1, CABP4, CACNA1H, CALCA, CALCOCO1, CALR, CALY, CAMTA2, CARMIL2, CASP1,
CASQ1, CCDC149, CCDC163, CCDC17, CCDC194, CCL20, CCL5, CCR1, CCR2, CD163L1, CD274, CD34, CD44, CD55, CD68, CD70, CD82, CDIP1, CDK18, CDK20, CDPF1, CDR2L, CDRT4, CEACAM1, CEACAM19,
CEBPB, CELSR3, CEMIP, CETP, CFAP69, CFB, CFH, CFLAR, CHAC1, CHD6, CHKB, CHPF, CHPF2, CHRM4, CHRNA1, CIART, CIMAP1B, CITED2, CKAP4, CLBA1, CLCF1, CLCN6, CLCN7, CLCNKA, CLDN1,
CLDN15, CLEC1A, CLIP2, CLN3, CLSTN3, CMPK2, CMTR1, CNIH3, CNNM4, CNOT12, CNTNAP1, COL10A1, COL15A1, COL16A1, COL6A2, COL7A1, COLEC10, COX6B2, CPM, CPNE7, CPT1B, CPXM1, CR1L, CRAMP1, CRB2,
CREB5, CREBRF, CRELD1, CRELD2, CRTC2, CRYAB, CRYZL2P-SEC16B, CSF1, CSF1R, CSPG4, CSRNP1, CST3, CST7, CTNS, CTSA, CTSB, CTSD, CTSS, CTSW, CX3CL1, CXCL10, CXCL11, CXCL16, CXCL8, CXXC1,
CYB561, CYB5R1, CYGB, CYP1A1, CYSTM1, DAGLB, DDIT3, DDIT4, DDIT4L, DDO, DDOST, DDX60, DDX60L, DEDD, DEDD2, DENND3, DERL3, DES, DHCR7, DHDDS, DHX34, DHX58, DKK1, DKK3, DLEC1,
DLX2, DMBT1, DMPK, DNAAF19, DNAH17, DNAJB12, DNAJB2, DNAJB9, DNAJC12, DNASE2, DNER, DNHD1, DNPEP, DOCK3, DOK2, DPEP1, DRAXIN, DSPP, DTX3, DTX3L, DUSP10, DUSP12, DUSP16, DUSP3, DUSP5,
DUSP6, DUSP7, DUSP8, DVL1, DYNLT4, DYRK3, DYSF, E2F7, EBI3, ECH1, ECM1, EEF1A2, EFHD1, EGFL7, EGR1, EGR2, EHD3, EIF2AK2, EIF3CL, EIF4EBP1, ELF3, ELFN1, EMID1, ENO2, ENTHD1,
ENTPD6, EPAS1, EPHB2, EPOR, EPSTI1, ERFE, ERLN, ERN1, ESM1, ETS2, ETV4, ETV7, EVC, EVI2A, EXTL1, EXTL3, F2RL1, FABP3, FAHD2A, FAM167A, FAM186B, FAM222A, FAM43A, FAM53C, FASN,
FBLN2, FBXO10, FBXO32, FBXO39, FBXO6, FCMR, FGF13, FIBIN, FICD, FILIP1, FKBP10, FKBP11, FLCN, FLNC, FLOT1, FMNL1, FN1, FNDC3A, FNDC4, FNDC5, FOSB, FOSL1, FOXD3, FOXO4, FOXQ1,
FRMD5, FRMD6, FST, FSTL3, FTCD, FXYD5, GABARAPL1, GADD45B, GALNT3, GATA2, GBA1, GBP4, GBP5, GBX2, GCA, GCC1, GDF15, GET4, GFAP, GGACT, GGT1, GIMAP2, GIPC3, GJA10, GJD3,
GLB1, GLDN, GLI1, GLMP, GLRX, GMNN, GMPPA, GMPPB, GMPR, GNPDA1, GP1BB, GPANK1, GPATCH3, GPHRB, GPKOW, GPNMB, GPR108, GPR153, GPR158, GPR176, GPR37, GPR37L1, GPRC5A, GRAP2, GRIA1,
GRIK5, GRINA, GRN, GTPBP1, GTPBP2, GZMB, H2BC21, H2BC5, H4C15, HAPLN3, HBEGF, HBP1, HDAC5, HDAC9, HELZ2, HERC5, HERC6, HERPUD1, HEXA, HFE, HID1, HIF3A, HINFP, HIP1R, HIVEP2,
HKDC1, HLA-A, HLA-B, HLA-C, HLA-E, HLA-F, HM13, HMGA1, HMGXB3, HNRNPA1L2, HOOK2, HOXB5, HOXB9, HRH2, HRNR, HS1BP3, HSD17B14, HSH2D, HSPA5, HSPA6, HTR7, HYOU1, ICAM1, ICAM4, IDO1,
IDUA, IER2, IER3, IFI16, IFI27, IFI30, IFI35, IFI44, IFI44L, IFI6, IFIH1, IFIT1, IFIT1B, IFIT2, IFIT3, IFIT5, IFITM1, IFITM10, IFITM2, IFITM3, IFNB1, IFNGR2, IFNL1, IFNL2, IFNL3,
IGDCC4, IGF2R, IGFBP2, IL11, IL12A, IL12RB1, IL15, IL15RA, IL17D, IL18BP, IL18R1, IL18RAP, IL1A, IL1R1, IL1RN, IL20RB, IL23A, IL2RB, IL31RA, IL32, IL34, IL36RN, IL4I1, IL6, ILRUN,
INHBA, INHBE, INSL4, IP6K1, IPCEF1, IPO13, IQCN, IRAK2, IRF1, IRF4, IRF7, IRF9, IRS2, ISG15, ISG20, ITGA10, ITGA2, ITGA3, ITGA5, ITGB5, ITM2C, ITPKC, ITPR1, ITPRIP, JADE2,
JAG1, JMY, JUN, KCNG1, KCNJ2, KCNN1, KCNN4, KCNQ4, KCNQ5, KDM6B, KIAA1217, KIF13B, KIF1A, KIF6, KLF10, KLF4, KLHDC7B, KLHL21, KLHL38, KLHL4, KPNA7, KRT16, KRT3, KRT34, KRTAP1-5,
KRTAP20-2, L1CAM, LAMB3, LAMC2, LAMP3, LANCL3, LAP3, LAPTM5, LARP6, LCE5A, LCK, LCN2, LDLR, LGALS3BP, LGALS9, LGMN, LHX6, LIF, LILRA6, LINGO2, LIPG, LIPH, LLGL1, LOC102724560, LONP1,
LPAR5, LPIN3, LPXN, LRIG1, LRP10, LRRC2, LRRC37B, LRRC8A, LRRC8E, LRRN3, LTA, LTBP1, LTBP3, LTF, LURAP1L, LY6E, LY96, LZTS3, MAF1, MAFF, MAFG, MAFK, MAMLD1, MANBA, MANSC1,
MAP1LC3A, MAP3K10, MARCHF9, MARS1, MAST2, MAU2, MAX, MBOAT7, MC5R, MCAM, MCF2L, MCOLN1, MCTP1, MEF2D, MEGF6, MEIS3, MEOX1, MEPCE, MEPE, MERTK, METAP2, MFSD12, MGLL, MIER2, MILR1,
MINDY4, MISP, MKNK2, MLKL, MMP13, MMP15, MMP2, MOAP1, MOB3C, MOGS, MOV10, MOV10L1, MRGPRF, MSMP, MT2A, MTHFR, MTMR11, MTX1, MUC5AC, MVP, MX1, MX2, MXD1, MXRA8, MYD88,
MYDGF, N4BP1, N4BP2L1, NAGLU, NANOGP8, NAPSA, NAT9, NATD1, NAV3, NCDN, NCF2, NCKAP5L, NCSTN, NDRG1, NEU4, NEURL3, NFATC2, NFATC4, NFE2L1, NFE2L3, NFKB2, NFKBIA, NFKBIB, NFKBIE, NGEF,
NGF, NGFR, NICN1, NINJ1, NKAIN1, NKX1-2, NLGN2, NLRC4, NLRC5, NMI, NOD2, NOMO1, NOMO2, NPC1, NPIPA2, NPIPA8, NPIPA9, NPPC, NPTX1, NPTXR, NR0B1, NR1D1, NR3C2, NR4A1, NR4A2,
NR4A3, NRARP, NRCAM, NT5E, NTM, NTN4, NUPR1, OAS1, OAS2, OAS3, OASL, ODAD4, OLFML3, OPRD1, OPTN, ORAI3, ORMDL3, OS9, OSCAR, OTOF, OTUD7B, P2RX1, P2RX4, P2RX7, P3H2,
P4HA2, P4HB, PADI1, PAPPA, PAPPA2, PARM1, PARP10, PARP12, PARP14, PARP6, PARP9, PATL1, PATL2, PAX8, PBXIP1, PCDH1, PCDH10, PCED1A, PCK2, PCSK9, PDCD1LG2, PDGFRL, PDIA2, PDIA4, PDZD2,
PDZRN3, PECAM1, PEDS1-UBE2V1, PELI3, PELO, PER1, PERM1, PFKFB2, PFKFB4, PGF, PGGHG, PHF1, PHF11, PHLDA1, PI4K2A, PI4KB, PIGT, PIK3AP1, PILRA, PINLYP, PIP4P1, PLA1A, PLA2G15, PLA2G4A, PLA2G4C,
PLA2G6, PLAAT4, PLAT, PLAUR, PLCB2, PLCG2, PLD3, PLD6, PLEKHA4, PLEKHF1, PLEKHG4, PLEKHG5, PLEKHM1, PLEKHM2, PLEKHO2, PLK3, PLPP5, PLPPR2, PLSCR1, PLTP, PMAIP1, PML, PMP22, PNKD, PNRC1,
PODN, POFUT2, PORCN, POU2F2, PPCDC, PPIB, PPM1K, PPP1R15A, PPP2R5B, PRB2, PRDM16, PREB, PRKCE, PRKD2, PROX1, PRR16, PSCA, PSENEN, PSMB8, PSMB9, PSME2, PSORS1C1, PTGER4, PTGES, PTGS2,
PTHLH, PTPDC1, PTPRH, PWWP2B, PYGB, QPCTL, QSOX1, RAB11FIP5, RAB24, RAB3IL1, RAB43, RABGGTA, RAET1L, RALA, RAPGEF3, RARG, RASA4, RASD1, RASEF, RASL11B, RBCK1, RBL1, RCAN1, RCAN2, RCN3,
RECQL5, RELB, RELL2, RETREG2, RFX5, RGCC, RGL2, RGS16, RGS3, RHBDD2, RHBDD3, RHEBL1, RHOB, RHOXF2, RIGI, RND1, RND3, RNF121, RNF185, RNF19B, RNF213, RNF215, RNF31, RNF40, RNF43,
RNF44, ROBO3, ROBO4, ROS1, RRAD, RRAS, RSAD2, RTL9, RTP4, RUBCN, RUFY4, RXRG, S1PR2, SACK1G, SALL1, SAMD11, SAMD9, SAMD9L, SAMHD1, SCAMP4, SCG2, SCG5, SCGB1D1, SCN3A, SCO2,
SCPEP1, SDCBP2, SEC14L2, SEC14L3, SEC16B, SEC61A1, SECTM1, SEMA3D, SEMA3F, SEMA6D, SEMA7A, SEPHS2, SERPINA1, SERPINE1, SERPINE2, SERTAD1, SESN2, SEZ6L2, SFMBT2, SFTPA2, SGK1, SGSH, SH2B3, SH2D3C, SH2D5,
SH3BGRL, SH3BP5L, SH3KBP1, SH3PXD2A, SH3TC2, SHC1, SHC2, SHFL, SHISA5, SHMT2, SIGLEC15, SLAMF7, SLC14A1, SLC15A3, SLC1A7, SLC20A1, SLC22A15, SLC22A4, SLC25A28, SLC25A37, SLC26A11, SLC26A6, SLC29A1, SLC2A10, SLC2A3,
SLC31A2, SLC35A2, SLC35H1, SLC38A1, SLC38A7, SLC39A14, SLC39A7, SLC3A2, SLC45A4, SLC50A1, SLC66A1, SLC6A12, SLC6A9, SLC7A7, SLC8A2, SLC8A3, SLC9A1, SLC9A5, SLC9A8, SLFN5, SLITRK6, SLTM, SMAD7, SMCR8, SMIM38,
SMIM45, SMOC1, SMOX, SNAI2, SNORC, SNPH, SNURF, SNX11, SNX33, SNX8, SOST, SP100, SP140, SP8, SPARC, SPHK1, SPIRE1, SPMIP1, SPNS1, SPOCD1, SPRED3, SPRR2D, SPRY1, SPRY2, SPRY4,
SPSB1, SPTBN5, SQOR, SQSTM1, SRGN, SRPX2, SSC5D, SSTR2, ST3GAL1, STAC2, STAT1, STAT2, STAT5A, STAT6, STC1, STC2, STEAP1, STEAP1B, STING1, STK10, STK32A, STK40, STMN3, STX1A, STX3,
STX5, STXBP2, SULT1C4, SUPT5H, SUPV3L1, SV2A, SYNE1, SYNM, SYPL2, SYT12, SYTL3, SYVN1, SZT2, TAC1, TACC2, TAMALIN, TAPBP, TAPBPL, TAS1R3, TBC1D17, TBC1D20, TBC1D2B, TBC1D3K, TBKBP1, TBX15,
TBX3, TCP11L2, TDRD7, TENT5A, TEX29, TFPI2, TGFA, TGFBR3, TGIF1, TGM2, THEMIS2, THTPA, TICAM1, TIMP1, TIMP3, TJAP1, TK2, TLE1, TLR1, TLR3, TM4SF19, TM7SF2, TM9SF1, TMBIM1, TMED9,
TMEM132A, TMEM132B, TMEM140, TMEM150A, TMEM154, TMEM156, TMEM158, TMEM171, TMEM184B, TMEM190, TMEM208, TMEM214, TMEM229B, TMEM234, TMEM239, TMEM54, TMEM62, TMEM63A, TMEM63B, TMPRSS2, TMUB2, TNF, TNFAIP2, TNFAIP3, TNFAIP6,
TNFRSF10B, TNFRSF11B, TNFRSF12A, TNFRSF14, TNFRSF1B, TNFRSF21, TNFRSF9, TNFSF10, TNFSF9, TNIP1, TNNT1, TNXB, TOM1, TOR4A, TPBG, TPRA1, TPTEP2-CSNK1E, TRAF1, TRAFD1, TRANK1, TREX1, TRIB1, TRIB3, TRIM14, TRIM21,
TRIM22, TRIM25, TRIM26, TRIM38, TRIM43B, TRIM5, TRIM56, TRIM6-TRIM34, TRIM69, TRIML2, TRMT2A, TRPA1, TRPM2, TRPM8, TRPV1, TSC22D1, TSC22D3, TSHZ2, TSKU, TSLP, TSPAN1, TSPYL2, TTC21A, TTC23, TXNIP,
U2AF1L4, UAP1L1, UBA7, UBE2L6, UBE2Z, UBQLNL, UBR4, UBXN11, UCN2, UGCG, ULBP1, ULBP2, ULK1, UNC13A, UNC13D, UNC5B, UPK3BL1, UPP1, UROD, USF1, USP18, USP20, USP36, USP54, VAC14,
VDAC2, VDR, VEGFA, VEGFC, VGF, VPS11, VPS18, VTCN1, WARS1, WASHC2A, WBP2, WDR45, WDR81, WHAMM, WHRN, WIPI1, WNT10B, WNT7B, WNT9A, XAF1, XBP1, XDH, XIRP1, XPC, YPEL2,
ZBP1, ZBTB21, ZBTB22, ZBTB32, ZBTB7B, ZC3HAV1, ZCCHC2, ZER1, ZFAND2A, ZFPL1, ZFYVE1, ZFYVE26, ZFYVE27, ZG16B, ZMYND15, ZMYND8, ZNF212, ZNF385A, ZNF488, ZNF513, ZNF646, ZNF687, ZNF774, ZNF783, ZNFX1,
ZSWIM3, ZSWIM4, ZSWIM8

Down-regulated or lower (1154):
UQCRC2, LZIC, KATNA1, ZMIZ1, ZDHHC2, TMCC2, CMPK1, NCAPD2, CP, C4orf46, GNG2, CENPA, CPNE3, PFN1, ALDH3A2, PKP2, HSPD1, PPP1CC, ELOVL5, DONSON, APPL1, MZT1, CXCR4, PDLIM5, RFLNB,
THOC7, SYT15, TPI1, FBLN5, UBE2K, SUGT1, ZNF254, PTGES3, PCNP, ABCD3, SHTN1, ZNF33B, NECAB1, GNB1, PCM1, NANOS1, TTF2, DDHD2, FAIM, SULF2, SSB, NDC80, MICU2, DHX15, CENPH,
UBE2G1, CEP85, SEH1L, UBE3A, MCM4, THSD7A, FERMT2, SPDL1, KLHL5, NCKAP1, SPTSSA, CSE1L, CEP78, PRKDC, GULP1, CACNA2D1, RPL39, HMGN3, MARCKS, SCCPDH, HNRNPH3, PTMA, CENPL, TRIP13, KNSTRN,
FECH, HJURP, MTPN, SLC25A5, PKN2, WDR1, DEK, UQCRB, HOOK3, TUBB, JPT1, UBE2S, TXNRD1, NCAPG, CCDC169, SLC4A7, RPS24, TAF9B, SOCS4, KITLG, SLC25A15, ABLIM1, PHF19, KIF20B, DIO2,
MND1, ITGA9, MOB1A, PDSS1, DHDDS, HAT1, FARSB, CYB5A, PCNA, C1QBP, SKA1, LMO7, SVIP, UGP2, LMNB1, RAB6A, BRI3BP, CDKN2D, DNA2, MTMR2, ARHGAP18, RNASE1, ACADL, RAB14, GSK3B,
S100A9, TP53RK, SPANXA1, ITSN1, PADI2, GLO1, CLDN22, TMEM168, COX5A, EPB41L2, STIL, RPS6, BIRC5, ARL6IP6, EIF4G2, MAZ, DIPK2A, CERK, RPS8, HIF1A, CD24, TACC3, KIF5B, LDHD, HTATSF1,
TPM3, CDCA8, EFEMP1, PLAAT1, ST6GALNAC2, WWC2, CDKN3, PPP2R5E, EGLN1, MYL12B, PSRC1, ETAA1, FLRT2, NFYB, HMMR, SSX2IP, PHF6, CBX5, DHFR, DSCC1, SNRPD2, HNRNPLL, ATP2B4, ATP5F1E, ZMYM1,
CYCS, ALX4, SUCLA2, ATP5PB, OIP5, NUF2, BUB1, MANEA, ZNF714, ACOT7, TMEM64, UXT, COMMD10, STX2, MEX3D, PXYLP1, CKAP5, MMP12, ZNF100, CTNNAL1, LAMA4, MYH9, DTX4, HLTF, S100A10,
CCDC18, GPSM2, TRIM24, CCNB1, JAM2, MRPL1, RUMY4, HNRNPU, TFAM, PLEKHA5, GXYLT2, C11orf58, GAPDH, RPS4X, RAN, EMP2, DAZAP1, NFE2L2, HNRNPA1L3, IPO7, AMOTL1, NME1-NME2, PIF1, LDHB, KCTD12,
RBM3, AKR1C2, KHDRBS1, TAGLN2, PPA2, GLYAT, RSU1, BCAS1, ATRX, ATP13A5, LRRC40, VAPA, PRAMEF20, CAPZA2, MYBL2, MSH6, KIF18B, GRHL1, IFT25, ITGA4, MMP11, FSTL4, TIMM21, PCBD2, UBA2,
SRP9, GPM6B, SNX5, CEP70, CHSY1, ARL6IP1, GOLGA8T, ARHGAP42, PCDHB4, FAT4, ACTG2, UBTD2, SNAPC1, RUMY3, CTDSPL, RAB27A, HNRNPK, KIF15, CAPZA1, PALLD, FLNB, MAP6D1, STMP1, CYRIB, ANXA2,
ADGRG6, PAFAH1B1, ATP5MG, CLSPN, PRKAR1A, BZW1, UNG, PM20D2, MRAS, TGFB1I1, VIM, TSPAN7, E2F2, G2E3, COQ2, TFCP2L1, GTF2A1, TMEM165, GNPAT, CEP112, CNTRL, EZH2, EIF3A, PRELID3B, BICC1,
CARNMT1, CMTM4, MYL12A, ATPSCKMT, NUDT3, SCD5, UQCRH, CS, CENPW, TMT1A, CCSAP, HSPA8, OXCT1, PAICS, ITGAV, SACK1D, DBF4, ADAMTS8, SPNS1, ACTR3, YEATS4, RPS2, SNX18, PGM2, UCHL5,
CDC27, MAGI3, MIB1, ABCA2, XRCC5, C5, PRIM1, BARD1, SRI, KRT13, APOL4, UBE2D2, IKBIP, NLN, HIGD1A, RPS7, RPL35, AGL, HELLS, PHTF2, ANXA1, LPL, DIS3L, RPL7, LUC7L2,
FAR1, ACO1, HNRNPR, APAF1, DLAT, RAB1A, CETN3, FAM177A1, LPGAT1, TXN2, LNPK, RBM8A, TKT, COX20, CXCL14, CACYBP, RPS27A, LDLR, PLK4, NAP1L4, BRMS1L, SAP30, GNPTAB, PNN, ALCAM,
LEPROT, SEPTIN11, DKC1, LIMCH1, B3GNT5, NACA, GLTP, ITGB1, ATP5F1A, SNX7, ATP5PO, MIS18A, FMO3, ENO1, MXD3, PDGFC, LYPLA1, METAP2, CENPE, IMPACT, RFC4, CMTM6, TRA2B, PRC1, TGM3,
ITPR2, LIFR, GMFB, CENPU, POTEF, CCT6A, TSEN15, LDHA, KTN1, RUMY2, KAT2B, KPNB1, PSIP1, VANGL1, OLA1, RAI14, RAB4A, CDH11, PHF10, FBXO3, ESCO2, SET, RNF138, KNL1, PGK1,
KIF23, PIR, NREP, NSD2, SLC39A10, MACROH2A1, TUBA1C, ACBD7, ZNF197, HDGFL3, NUDT21, DARS2, TOP2B, PRDX1, NQO1, HPRT1, PARP1, PTP4A2, MRPL15, PPP1R12A, DCN, PCDHB16, HNRNPA1, SNRPA1, ARL6IP5,
ESPL1, KCTD3, NETO2, AHCYL1, ACTR2, ST3GAL5, ARGLU1, ELAVL1, RPL22, RHEB, PPIA, RWDD4, BMPR2, PLEKHS1, H2AZ1, CNN3, SACS, IGF1, MOB4, KIF26B, POC1B-GALNT4, EIF4A1, RPL6, MAB21L1, SLIRP,
MTHFD1, MYO5A, OPN3, EIF4E3, SNTB2, COLEC12, LUM, CNN2, PPP4R1, TLL1, TAF1B, YY2, CCNF, ENAH, SFPQ, MRPL19, ENDOG, FUBP1, HNRNPM, CDKN2C, DDX6, PCDH18, MEGF9, OMA1, SRGAP2C,
EDIL3, MCC, VAV3, EIF3J, TMEM14A, GALNT15, KIF4A, WNT5A, HP1BP3, EID1, CIBAR1, NXPH2, ATP5PF, FANCI, PPIP5K2, POLR2B, DLGAP5, CDCA3, ACADM, RPL9, USP1, ZMYND11, ARHGAP19, RPL5, RALGPS1,
MATR3, PARD6G, DDX3X, RRM2, APELA, RANBP1, STON2, PGAP1, CYP1B1, PAWR, FRMD3, GCSH, HINT1, ARHGAP11A, HAUS1, DUT, ITGB1BP1, NRAS, API5, TERF1, KIT, BZW2, ARHGEF26, TBC1D5, RCAN3,
NHS, POLH, PTCH1, CBFB, GOLGA8H, CPAP, TUB, TOMM70, KLF2, SOSTDC1, MEGF8, NDUFAF4, ECT2, SNRPB2, TMX3, AKAP5, PRKX, BCLAF1, CPED1, HHIP, OLFM4, TUBA1B, SYNCRIP, PTGFR, COMMD8,
XPA, SERBP1, RNF152, KPNA3, ATP5F1B, KIF11, PTP4A1, HNRNPH1, LBR, RRM1, ARPC5, MCM10, MORF4L1, PDE3A, GNB4, MDFIC, MBNL1, COQ3, ADSS2, CCNG1, ATP5MJ, MKI67, CLIC5, GINS1, ARHGEF39,
GINS2, TUBB6, DPY19L1, MICOS10, IL7R, SLC4A8, DCLK1, VPS29, TCERG1, VDAC2, MYBL1, CKAP2L, FER, STK39, ANP32A, ERMN, PABPC1, SLC12A2, CORO1A, NUCKS1, CDC42, PRP4K, CTDSPL2, TAF15, MTMR6,
MPC2, SLC25A21, DDX46, DCK, FAM199X, LIX1L, TPD52, EEF1B2, GABPA, CENPI, YWHAB, FRAS1, CAND1, BCKDHB, ENTPD1, TIAM1, PYGL, CAP1, EXOC5, NIFK, EIF5B, CCDC34, RACGAP1, POLE2, PROS1,
IVNS1ABP, TRIQK, SKA3, SLC26A2, FAM111B, UBE2N, SYT15B, RPS26, HNRNPD, CEND1, RBMX, UBE2Q2, MCM8, LUC7L3, HNRNPUL2, ITIH5, VDAC1, PDE7A, CDC7, SUCLG2, COX7B, NSA2, TUBA1A, AKR1C1, RUMY1,
EIF3E, ANLN, COL18A1, FASTKD1, RUNX3, PIMREG, HEG1, RPS23, PRKCB, CALM3, GMCL1, SPIN4, PMEPA1, CCNB2, GNG10, PDZRN4, ZNF117, VPS72, COPS4, ATP5MC3, RNASEH2B, SLC25A3, PRKCA, CAPRIN1, USP13,
AMOT, GNG12, CDH10, ARPP19, PRSS12, CCDC88A, FAM169A, LSM5, RMI1, RCAN2, SDC2, NOL11, ATP5F1D, STMN1, GCFC2, ZC2HC1A, MPHOSPH6, ELSPBP1, PXMP2, CDC50A, CENPC, MNS1, ROCK2, NCBP1, PDHA1,
SGO1, CALU, PTGFRN, PPP1CB, CALM1, TICRR, TMEM176B, BSPH1, SHCBP1, TNNI3, TPX2, EDN1, HR, RECK, INCENP, RDX, VCF2, DTD2, KLHL23, PTPRQ, RHOA, SRSF2, RAD21, DBI, CEP20,
RPS18, RGPD5, UBE2T, MITF, BLM, E2F8, APLN, DEPDC1B, CACNG4, BUB1B, RPS25, CD109, SOAT1, TMEM170B, ARB2A, TMSB4X, MZT2B, PRKACB, ABCE1, SEPHS1, PLCE1, RETREG1, FAM20C, GTSE1, MCM6,
RPL12, PLK1, KPNA2, NCAPG2, DERA, SNRPD3, GPC4, CEP55, LMNA, FNBP1L, ATP5F1C, CA5B, FKBP3, SEPTIN2, LIMS1, PRKAR2A, POLA1, ROCK1, CAMK4, NEURL1B, SEPTIN7, CHRFAM7A, PCDH7, DCAF13, NDC1,
RPL21, MYCL, HNRNPA2B1, TMPO, MIER1, ARL3, HACD2, LPP, SKP1, TRIM36, YWHAH, LMNB2, NHLRC2, SESN3, AASS, GPATCH11, DPYSL3, CDCA7, FLG, MRPL35, NEIL3, KIF2A, SRSF3, ECHDC1, YWHAZ,
RMDN1, ZRANB2, VKORC1L1, GOLIM4, UHRF1, NME2, CALD1, HADH, AURKB, NPY4R2, ZNF92, NDUFC1, PEG10, ICMT, ZNF248, CDK1, LANCL1, CGGBP1, CAPN2, APOLD1, OTULINL, INHBB, ASCC3, NPR2, SCUBE3,
SMN2, CDK19, FAABTP, CHML, WDR76, NFIB, PDS5A, LGR4, CEBPA, PRR11, HSPE1, ATAD2, SKA2, TPM1, XPO1, ZNF22, GDI2, SCOC, STOM, TAF4, SLBP, ELMOD2, HNRNPA0, SUN2, RPS3A,
ACSL4, TUBB3, C2orf69, GSTA1, PDS5B, VCL, SMC6, LGALS1, PCP4L1, GFRA1, SOX18, AHCTF1, CIP2A, UQCRHL, NIPSNAP2, TYMS, ARMC1, FBN2, GNG5, HMX1, SYPL1, LARGE1, SAPCD2, PRMT3, ATL3,
RB1, PTTG1, TFF3, RBL1, TIPE1, SMC4, HSP90AA1, VCAN, HNRNPDL, TSPAN2, LYPD6, NMT2, ERC2, GLIPR2, ANP32B, YBX1, ACSL3, MAPK9, FAM120A, AKR1B10, HMGN1, ARL5A, KIF20A, PREX2, HMGN5,
DHX9, SNRPE, HNRNPAB, SRSF10, IPO5, UBE2C, TMOD3, ASRGL1, BPNT2, RPL38, ASPM, HNRNPA3, NMU, TRDMT1, FUS, DR1, HUNK, USP48, SPAG5, FERMT1, ADAMTS15, MOGAT2, BCL7C, TEX30, PCDHA4,
CADPS2, PTPN14, C6orf15, TSLIG3B, HECTD1, TDRD9, EIF1AX, GLS2, CUL5, PCLAF, CCNE2, FARP1, YWHAQ, KIFC1, PDCD5, RAB2A, SNRPA, H2AZ2, QTMAN, ARHGEF6, LFNG, DOCK11, MYL6, SMARCE1, DNAJC5,
MIS18BP1, TRA2A, NADK2, SGO2, GTF2I, HMGB1, RPL14, CCT5, TOP2A, AHNAK, ACTG1, NAP1L1, H2BC9, RBBP7, PPP3CB, MED4, IARS2, DST, RAB33B, SUMO2, CCNA2, ZWINT, SH3BGRL, NEK2, LRRN1,
CENPF, PDZD8, SNRPF, MED12, YWHAE, CBX3, NPRL3, HMGCS1, TTK, TDRD3, FRMD4B, SPC24, CPSF6, SRSF7, PCDHB11, LRRC58, SGMS2, ABCB10, DSTN, HMGB2, CD302, KIF14, VDAC3, NDUFB6, HNRNPC,
TXNDC17, CUL1, NNT, MYORG, CFI, PHIP, TWF1, CILK1, OSBPL5, FOXE1, NKX2-8, COXFA4, AK3, ACADSB, TMTC4, LMBRD2, SERTAD4, CDC45, CTSC, TMEM106C, NUSAP1, SMC3, ZNF326, SEMA3G, CDCA2,
NLGN4X, SOX21, EEF1A1, USP7, CKS2, NDFIP1, H3-3B, MMD, FGF9, C5orf24, FBXO5, AURKA, STK38, PHKB, ZNF730, QSER1, MATN3, HS3ST5, ZDHHC20, KNTC1, RPSA, TRIM59, RAD51AP1, CCNA1, SLC25A24,
ANP32E, SANBR, NAE1, PBK, FAT3, SBSPON, NPM1, GNAI3, SPC25, VBP1, PLOD2, EIF4E, BCAT1, TPM4, PRDX3, AGPS, NUDCD2, RASSF2, HDAC2, PARPBP, RB1CC1, KIF22, HMGB3, PPIL1, CALM2,
TLCD4, HS6ST1, HNMT, PCDHA10, MRPL47, GOLGA8O, MSRB3, CSDE1, RASGRP2, BRIX1, RWDD1, SETBP1, CASP6, H2AX, XRCC2, MYCBP, SUB1, MAD2L1, RPLP2, ZNF367, DIAPH3, IGSF3, EFR3B, SH3BP5, CDC25C,
TMC1, TCP1, BTN3A3, CKAP2, PTMS, TRPC3, HMGN2, POGLUT3, TMEM237, TMEM65, MAP3K20, PLAAT5, GSPT1, CEP57L1, TGFB2, CDC20, ATP5PD, SRSF1, C12orf57, TBCA, RAB10, PPP2R5C, IAH1, NAA15, SOX11,
NIPSNAP3A, MELK, PDLIM3, DEPDC1
